Flumatinib (mesylate)_SW48
Homo sapiens, Harmonizome dataset Tahoe Therapeutics Tahoe 100M Perturbation Atlas

Flumatinib (mesylate) perturbation in SW48 cell line (Tahoe Therapeutics)

Set type: drug perturbation
Association: gene-drug perturbation associations by differential expression of gene following drug perturbation
Measurement: gene expression by RNA-seq

Increased expression (100):
HSPA5, HSP90AB1, HSP90B1, HILPDA, MYH9, HSPA8, AREG, KMT2C, PTMA, NUP58, ITPRID2, ANXA1, GARS1, KDM3A, DSCAM, P4HA1, HNRNPA2B1, KDM6A, DSPP, TAF1D, ZNF292, ANKRD11, WAC, DDIT4, IER3,
FMNL2, MGAT5, RBM39, ERO1A, YWHAZ, DYRK1A, PPP2R2A, AHNAK, ESYT2, NAMPT, HNRNPU, RAB1A, CDC73, NCKAP1, RPL3, PUM1, FXR1, MDM2, PGK1, NAP1L1, NPM1, EREG, KMT2E, RREB1, CAMTA1,
PDIA3, COPB1, TFRC, EEF1A1, USP9X, GFPT1, BTAF1, MARK3, TRA2A, ANKRD10, CTNNB1, LAMB3, IPO7, RCOR1, PDE4B, RLF, PUM2, PRRC2C, TFG, DHX15, RNF145, OXSR1, SNX9, MYO5B, XPO1,
COPA, LRPPRC, MKLN1, OGA, BNIP3L, HNRNPA1, CCNY, MARS1, TSC22D2, EPS8, PPP2R5E, H1-4, CPOX, TOP2B, GBE1, EZH2, RBPJ, ANLN, RSRC2, ATP2B1, COG5, UBR5, ARIH1, PTGES3, HNRNPH1

Decreased expression (100):
PHLDA1, CD36, EGR1, HMGA2, HMGA1, SERPINB1, RPL35A, GAPDH, LOC112694756, IMMP2L, TXNRD1, FERMT1, RPS6, FTH1, RBM25, RAD51B, ACTG1, NAALADL2, ITPKC, RPS8, POTEF, LAMC2, LOC102724023, CD55, MTUS1,
PERP, S100A6, RPLP1, RPS24, GCLC, RPL5, MYC, BPTF, PTEN, KLK10, TNS3, EGFR, NTSR1, BAMBI, SKAP1, CTDSPL, PTPRK, SH3D19, FOSL1, BMAL2, MTHFD1L, VTI1A, ZNRF3, RNF43, RPLP2,
HMGB1, ACTN4, RPL26, BCL2L1, LRP8, RPS4X, RPS21, HPGD, PDE4D, FHL2, THSD4, RPL9, ANK3, ZFP36, IGFBP3, TMSB10, BMP4, TOP1, LMO7, RACK1, RPL38, PHF14, RUNX2, ATP5F1B, WDR70,
RPL30, RPS28, RPS14, HECTD1, RPS17, CLYBL, EVA1C, DOCK5, CLASP2, SPATA13, KIAA0040, CDCP1, PATJ, MTAP, RPL36, TBCA, FHIT, LAMA4, FRMD5, NT5DC3, ATXN7L1, FAM3C, EMP1, BTBD9, CCSER1
